cetuximab DB00002 human GSE61495 sample 3135
Homo sapiens, Enrichr library Drug Perturbations from GEO

Study: GSE61495
Set type: genes differentially expressed after treatment with a drug or compound
Resource: http://www.ncbi.nlm.nih.gov/geo/

Up-regulated or higher (327):
LY96, COX6B1, FOXM1, STXBP2, FLNA, ALCAM, CDC25B, PYM1, TBC1D10B, C6orf52, SLC35B2, PCNX3, ITM2C, MORN5, CHCHD10, PCGF1, FBXL16, PIGV, C8orf82, PLAAT4, SNX33, FCGRT, GSTT1, NHSL3, ACTRT1,
SH3BP1, HDAC6, IGFBP4, DYNLT1, SH3BGRL3, BRD3, PTOV1, COX7B, CAPNS1, RBIS, WASHC3, SEMA4A, PXN, NDUFV2, PTMA, ACTN4, KRT5, TMEM54, YWHAE, CITED4, CHPF2, FUT3, RAVER1, USP5, CTDNEP1,
DEFB1, SPSB2, TRIP6, MIMS2, RNU6-1, NDUFC1, SPIRE2, BCYRN1, FLJ43681, TSR3, PPDPF, MRPL38, CEL, PELP1, METTL27, CHMP1A, ZNF581, HINT2, SAT2, PKM, ITPK1, RNF19B, TMEM258, SAC3D1, GRINA,
SUSD6, UBAP2L, PIP5K1C, ST3GAL4, NEU1, NPM2, PTGES, RPS6KA4, ZNF579, ZC3H12A, SLC29A3, OGFR, UPK2, VPS37B, MOV10, MXD3, MRPL2, SPR, TMEM94, FBRS, CDA, UQCRBP1, ABLIM3, MLF2, TIMM9,
PCGF2, IFT27, TINAGL1, TRIM21, COQ9, PPP1R13L, SERPINF2, NDRG2, MGRN1, CSTA, NAGLU, PLA2G15, MOSPD3, DCAF7, GLYR1, ZNF385A, ABHD16A, COL9A2, OLFML2A, RNF40, GIPC1, TBCB, PHLDA3, UBALD1, FAM234A,
BSDC1, RAD23A, SETD1A, ZNF219, CNPPD1, DMTN, VSIG2, YPEL3, GPR108, FGGY, RTL6, NPLOC4, SACK1C, LTBR, RPA3, AAMP, XRCC3, JOSD2, SYTL1, ACOT13, TRIP10, APH1A, BBS1, SLC4A2, STIM1,
NDUFA13, NPIPA1, TRIM26, SOD3, ARF3, MYL5, TMEM250, PADI3, KCTD13, ACIN1, PPP1R10, POMT2, GHDC, PLEKHG6, INPP5E, CFB, ZBTB4, ZFYVE19, CES2, MAFG-AS1, NT5DC2, RBP1, RPH3AL, NUDT16L1, TM7SF2,
F11R, SMIM26, GNB2, ZFPM1, KPNA6, LSM3, MRPL40, VAMP2, CDCA3, PYGO2, UCP2, CTSA, CIC, ZNF444, CD74, RXRA, CTSD, PNPLA2, ZG16B, CENPT, CANT1, SUPT5H, FEZ2, FAM89B, DDX23,
PPP2R1A, PET100, XAB2, RIN2, SLC35A4, CDC42BPB, ZDHHC12, ATOX1, TECPR1, NABP2, VGLL1, SSBP1, PIAS3, PLCD3, RBM42, IER5, VASN, TNFRSF1A, UBTD1, HLA-B, ZNF282, ZNF500, MT1X, C11orf68, LOC645166,
GLRX, PRRC2A, PITPNM1, GIT1, TTYH3, TMEM132A, IFI27L2, PACS1, SFN, APMAP, CNOT3, IGBP1, INO80E, DGLUCY, GGT6, MAP3K11, SBNO2, CALML3, TRAFD1, CALR, ITGAE, DOK4, ACSS1, MVP, RGL2,
LAMB2, DGCR2, TSC22D4, GPC1, FA2H, TMEM139, OAZ2, NTPCR, C19orf33, STK11, KRT80, TOR4A, ST6GALNAC6, EPHX1, NYNRIN, RNU6-15P, SF3B5, BRF2, RNY4, TRIM28, UQCRC1, RNF181, PRSS22, KRT6A, JUP,
STX1A, SMARCB1, PPP6R1, CCDC97, DNPEP, PEBP1, PYROXD2, STX19, TCTA, FLOT1, H1-0, RANBP10, JUND, IKBKE, CYP2W1, ELMO3, SNRPC, TRMT61A, EPHB4, PTMS, TANGO2, AP1G2, TCF3, ITGB3BP, AP5S1,
KXD1, GALM, CRTC2, FGFRL1, GNG5, NCOA5, ZNF329, RBX1, KDF1, CAPZB, BASP1, TACC3, GPI, CNOT12, CENPW, GORASP1, WFDC2, MRPL33, RPL26L1, RNY1, HIF1AN, SHKBP1, LAMTOR4, LOC644936, PMF1,
COMMD9, SNORD13

Down-regulated or lower (273):
WDR41, IPO7, NSUN2, ZNF615, DNAJA1, RYK, PRMT3, AP1S1, PHACTR2, EPRS1, WASHC2A, DYNC1I2, BRIX1, MTHFD2, CXADR, UROS, TP53I13, KRT17, STT3B, ASCC2, KHSRP, SYNCRIP, NIP7, POM121C, PLSCR1,
DHX32, STOM, RXRB, NAT10, TMEM167B, EHF, LEPROTL1, MKLN1, SLC38A1, YWHAZ, TMEM156, QSOX2, DDX17, PCNT, LOC729603, NOMO3, INTS1, ERVMER34-1, OGA, TMEM165, PARP4, SAYSD1, SLC25A19, MANCR, RIOK3,
GTF2H3, LSM14A, AGO2, NIFK, GJC2, AP3M2, HES4, P3H2, RASD1, FERMT2, MAK16, SNX27, GTF2E2, LMNB1, SLC20A2, ACSL3, ASNSD1, CLDN1, SNX6, CDCA7, HDAC1, CBS, CCND1, FNTA, UGT1A6,
COA5, IRF1, MRPS10, HOOK1, ZBTB40, KPNA4, HSP90B1, RPL7L1, NARS1, EIF5A, ZNF786, TJAP1, AMD1, ABI3, EIF2AK2, RSPRY1, FUBP3, MAT2A, TSPAN3, C5orf15, SPEN, IL13RA1, TRAM1, SNTB2, ERRFI1,
INPP1, DDX50, GNL2, FOXC1, RAB11A, NAMPT, PRNP, IL18, MCM6, USP38, RFWD3, TTC27, PCID2, CENPB, STAM, COPB2, STRN3, TRUB1, LARS1, MIMS1, GPD1L, MUC16, STMN3, SBDSP1, CSDE1,
PPA1, SRSF6, C2CD5, STX16, FAM3C, SLX4IP, PPAT, PGRMC1, NETO2, EIF5B, RNPEP, PUS7, NIPA2, GK5, MGME1, TGOLN2, GFOD1, EIF3CL, ZDHHC23, ATP6V1A, ADISSP, USP33, SLC30A7, TRRAP, TSPAN5,
GLO1, SF3A3, RBM25, PPP1CC, MSH6, LACTB2, DARS1, TOMM40, NSMAF, SYNJ2BP, UBE2N, UIMC1, YIPF6, PTH2R, SLC25A24, USO1, PUM1, TELO2, UGCG, CXCL8, STK39, SPRED2, ZFP90, MAL2, RND3,
RNASET2, HSPH1, RGCC, TPI1P2, VMA21, LYAR, SLC25A22, PRR14, RAB22A, PAPOLA, GMPS, EIF3A, CHEK1, ZFAND5, DNAJB11, LPP, RASEF, BTF3L4, LLPH, IGF2R, HADH, TFAM, CDK6, BARD1, CNOT9,
ZFP36, ADAM9, NOTCH1, IMPA1, LYPLA1, HNRNPA3, DNAJC9, NOC3L, ZW10, TFRC, HNRNPDL, EGR1, ARSJ, RBM12B, EIF2A, PARP14, PDXP, RAD21, GNG12, RAI14, ZNF252P, DDX18, UBAC2, AGPAT5, DNAJC7,
SPIN1, RAB11FIP3, CUEDC1, SRPK1, GAS2L3, SLC25A28, CDC37, PAXIP1, ELOVL6, EMP1, MMD, SPRYD3, SAFB, TMEM87A, REEP5, VMP1, CAB39, RSL1D1, DNMT1, TRA2B, FAM217B, KLHL23, CDT1, LEPROT, E4F1,
PRPS2, TIMCC, ARIH2, DHRS9, PLEKHA1, TTF2, TENT4B, ABRAXAS2, TRABD, KDM1A, RYBP, GOLGA6L6, RHOBTB3, CCND3, HEATR1, F12, CCDC106, KLF6, ECI1, CNST, UBE2F, SUZ12, PRSS8
